# LJP007 A549 24H-GSK-1059615-1.11

Organism: Homo sapiens
Source: Enrichr library LINCS L1000 Chem Pert
Set type: genes differentially expressed after treatment with a drug or compound
Resource: https://clue.io/

Up-regulated or higher (15):
AMOTL2, ANXA4, CAV1, CAV2, CDK19, GRN, GSN, IGFBP7, KCNJ2, KRT8, LGALS8, PGLS, RALGDS, SERPINE1, STC1

Down-regulated or lower (13):
- ALOX5 (arachidonate 5-lipoxygenase)
- ARG2 (arginase 2)
- ARHGEF3 (Rho guanine nucleotide exchange factor 3)
- CALML4 (calmodulin like 4)
- GPM6B (glycoprotein M6B)
- LMO4 (LIM domain only 4)
- MSMB (microseminoprotein beta)
- MYBPC1 (myosin binding protein C1)
- PSAT1 (phosphoserine aminotransferase 1)
- PTN (pleiotrophin)
- SERPINA1 (serpin family A member 1)
- SERPINA3 (serpin family A member 3)
- SLC7A11 (solute carrier family 7 member 11)
